Gene set: Differentially Expressed Genes In R6/2 LNA-CTG Vs R6/2 LNA-SCB Mice GSE85126
Species: Homo sapiens
Database: Enrichr library HDSigDB Human 2021
Study: GSE85126
Set type: gene signatures collected for Huntington's disease research
Resource: https://www.hdinhd.org/

Genes (22):
- PF4V1 (platelet factor 4 variant 1)
- CREBBP (CREB binding lysine acetyltransferase)
- ARHGAP17 (Rho GTPase activating protein 17)
- TP63 (tumor protein p63)
- ECM1 (extracellular matrix protein 1)
- TMEM254 (transmembrane protein 254)
- F13A1 (coagulation factor XIII A chain)
- ANGPTL4 (angiopoietin like 4)
- GPR137B (G protein-coupled receptor 137B)
- FOXP1 (forkhead box P1)
- RPL15 (ribosomal protein L15)
- KIAA0319 (KIAA0319)
- PIF1 (PIF1 5'-to-3' DNA helicase)
- GIT2 (GIT ArfGAP 2)
- TSBP1 (testis expressed basic protein 1)
- TOB1 (transducer of ERBB2, 1)
- PF4 (platelet factor 4)
- SUPT20H (SPT20 homolog, SAGA complex component)
- TGM2 (transglutaminase 2)
- MDH2 (malate dehydrogenase 2)
- P2RY12 (purinergic receptor P2Y12)
- GPR34 (G protein-coupled receptor 34)
